# Expression In Cerebrum Of 27 Wk R6/1 HD Mice GSE3621

Organism: Mus musculus
Source: Enrichr library HDSigDB Mouse 2021
Set type: gene signatures collected for Huntington's disease research
Resource: https://www.hdinhd.org/

Genes (443):
Itpka, Nos1, Ak5, Bmp4, Egr2, Itih3, Dusp5, Pdyn, Epop, Kcnn1, Fbxw7, Crh, Apod, Cartpt, Eif2ak2, Vip, Syt7, Pmepa1, Grm2, Tcerg1, Sstr4, Faim2, Kctd16, Prmt8, Ak4,
Ppp1r3c, Gria3, Cckbr, Cpne7, Trim25, Angpt1, Frg1, Cks2, Npat, Igfbp5, Usp2, Camkv, Npy, Psmb8, Guf1, Kcnip4, Npnt, Catsperz, Igfbp2, Kcnip2, Rskr, Gpr6, Acvr1c, Pld6, Cck,
Mapk12, Nfya, Crabp2, Synpo, Tspan11, Plp1, Ankrd33b, Scn4b, Pcsk2, Prkcd, Pradc1, Ifi35, Marchf11, Mcf2, Fam53b, Klk6, Nos1ap, Gprc5b, Pla2g4a, Il20rb, Txlng, Fads1, Sema3d, Aff2, Ovol2,
Tm6sf2, Col18a1, Ltbp2, Inf2, Tamalin, Slc39a2, Lypd1, Insl5, Smim7, Pcp4, Mri1, Ctxn1, Xpa, Cd82, Nr4a2, Onecut2, Wnt7a, Grk5, Acy3, Myh6, Wipf3, Gng13, Kcnt1, Grp, Adamts3,
Nfe2l3, Rspo2, Rgs20, Lrig1, Cpne9, Tnnc1, Lamp5, Qrfpr, Tcf7l2, Ogn, Drd1, Parp9, Fam117a, Cep128, Ifit3, Aifm3, Crocc, Calb1, Nptx2, Cga, Ifitm2, Taf15, Wfs1, Egr3, Ddn,
Rasl10a, Papss2, Ppp1r1b, Septin5, Necab3, Kcnma1, Prkcb, Hlf, Mfge8, Id2, Gmppa, Prg4, Nab2, Tlcd1, Fcho1, Rasd2, Herc3, Smoc1, Dpyd, Adora2a, Dclk1, Nptx1, Sst, Sin3b, Asgr1,
Lypd6, Lgals3bp, Col5a1, Myh7b, Abcc8, C1ql2, Capn10, Kctd1, Trib1, Avp, Plekhg4, Rps20, Cp, Per3, Erc2, Wdfy1, Wscd2, Rasgrf1, Camk1g, Pthlh, Rtp4, Atp2b2, Oxt, Psrc1, Atad2b,
Baiap2, Ier5l, Myl4, Bmp5, Krt222, Plk5, Rgs13, Tmem132d, Pmm2, Olfm1, Ptgs2, Bhlhe40, Junb, Cabp7, Trnau1ap, Slc6a3, Drd2, Sdr39u1, Rgs14, Alox12b, Ddit4l, Spink8, Cabp1, Isg15, Chdh,
Npy2r, Pcp2, Sema4a, Sema7a, Matn2, Atp2b1, Rgs8, Kcnj10, Gja1, Mrln, Enc1, Fosl2, Doc2b, Ssbp4, Hapln1, Arc, Samd9l, Thrsp, Rab3c, Slc6a11, Rreb1, Syndig1l, Fam107a, Bmp1, Ccdc28b,
Pdzd2, Ntng1, Dsp, Rhbdl3, Hapln4, Cntn6, Pdlim7, Eomes, Kcnv1, Snrk, Bst2, Hspa1b, Kit, Nr4a3, Fezf2, Ifi27l2b, Akap5, Gfra2, Arpp21, Rin1, Myh7, Htr1d, Ndrg2, Brca1, Cep95,
Rsph10b, Sfswap, Pitpnm2, Rflnb, Schip1, Gp1bb, Mybpc3, Rasgrp1, Gabrd, Crhr1, Slc24a4, Spag5, Pdp1, Rbis, Ccnd1, Ovgp1, Gprc5c, Bmi1, Prkg2, Nppc, Parp12, Lman1, Grik1, Slc4a4, Prkcg,
Dio2, Pde10a, Kalrn, Atp13a4, Tyro3, Fibcd1, Ccni, Slc1a2, Trpc3, Pmch, Slc10a4, Tmem132a, Plvap, Plpp3, Msmo1, Ifit1bl1, Usp18, Ngef, Idi1-ps1, Nexn, Ramp3, Tuba8, Pla2g5, Dusp1, Tpx2,
Ryr1, Tpm3, Cd70, Sfmbt2, Tspan2, Cplx2, Arpp19, Rph3a, Myo5b, Aldoc, Tspoap1, Lgi4, Hpca, Fgfr3, Nectin3, Htr1a, Cep89, Zc3hav1, Col19a1, Ntsr2, Hfe, Rgs16, Camkk2, Dgkz, Gbp2b,
Cxcl14, Rgs4, Stard8, Plch2, Septin3, Zmynd8, Etnppl, Spa17, Fam131a, Itpr1, Etfbkmt, Gabra2, Ttyh1, Ecel1, Ppp1r16b, Lgals9, Kcnj9, Il33, Penk, F3, Ccn2, Hrh3, Polr2a, Pde7b, Psd2,
Armc8, Socs2, Xaf1, Ido1, Abi3bp, Cks1b, Rasgrp2, Ccn4, Rgs9, Garnl3, Myo9b, Clmn, Shisa6, Klf10, Cacna2d3, Cacng3, Nnat, Zmym3, Chn1, Lingo1, Rtn4rl1, Slc18a2, Mast3, Ano3, Per1,
Sbk1, Slc5a5, Cacng6, Gpr83, H2ac4, Tle2, Gbp11, Cidea, Slc6a4, Zfp64, Kcnq5, Sstr2, Tpbg, Fgf11, Htra1, Irf7, Pamr1, Hs3st2, Homer1, Smoc2, Synpo2, Camk2a, Kctd4, Habp4, Jmjd1c,
Glul, Fmod, Grm3, Malat1, Abca1, Proser2, Gpr88, Gadd45gip1, Cplx3, Cspp1, Lpl, Kcnh3, Marcks, Ankrd63, Grm4, Strip2, Eya2, Fjx1, Gsg1l, Trhde, Aplnr, Plxdc1, Tph2, Rgs11, Crym,
Pdpn, Clcn2, Agt, Dmkn, Ccnd2, Ldhd, Cfap300, Tafa1, Ddc, Rasd1, Cbx4, Dusp14, Stap2, Mal, Crhbp, Nptxr, Lpcat2, Ifi44

Study: GSE3621
